CPC001 HA1E 6H-ryuvidine-10.0
Homo sapiens, Enrichr library LINCS L1000 Chem Pert

Set type: genes differentially expressed after treatment with a drug or compound
Resource: https://clue.io/

Up-regulated or higher (58):
AAK1, ACTG1, AFF1, AKAP13, ANKRD26, ARID4A, ATP6V0A2, CCDC25, CCKBR, CCND2, CCR9, DDB1, ELOC, GORASP2, HADHA, IL16, IRF5, ITGB3, KCND3, LAMA4, LILRB3, MARS1, NEU2, NUDT21, PLD1,
PLEKHH3, POLR1HASP, PTMA, RAD50, RARB, REEP5, SGF29, TAF1A, TANK, TBC1D1, TG, TMEM132A, TRAM2, UBE2C, UBQLN2, UCP3, VIPAS39, XPNPEP2, YRDC, ZNF787, ZNF839, ZNF84, ZNF93, ZNHIT1, ZNHIT3,
ZNRF4, ZP2, ZPBP, ZRSR2, ZSCAN12, ZSCAN16, ZYX, ZZEF1

Down-regulated or lower (36):
ABCG1, AP3S2, BABAM2, BIRC2, CACNB1, CARMIL1, CDC45, CEP83, CHL1, COG7, CPS1, CREBBP, CRYZ, CYLD, CYP3A43, DAAM2, DDX3X, DHX9, DLK2, EGFR, HADHB, HBS1L, HCN2, HDLBP, HSD17B12,
HTR5A, MAPKAPK2, OXA1L, PPP1R17, PTPRF, RECK, SATB1, SMC4, TMEM109, TNFRSF21, TP53BP1
